AM-281
Homo sapiens, Enrichr library LINCS L1000 Chem Pert Consensus Sigs

Set type: genes differentially expressed after treatment with a drug or compound
Resource: https://maayanlab.cloud/sigcom-lincs/#/Download

Up-regulated or higher (249):
A2M ABHD6 ABLIM1 ADGRE5 ADGRL2 AHNAK AKAP12 AKAP8 ALDH2 ANG ANXA2 ANXA6 APOBEC3B ARF4 ARMCX2 ARPC3 ASRGL1 ATP1A1 ATP6V1D AZGP1 BACE2 BBOX1 BCL2A1 BDNF BGN
BPHL C2CD5 CA12 CA2 CADPS2 CAPN2 CAPN3 CCDC92 CCNA1 CD200 CD40 CD58 CDC42 CDC6 CDC7 CDR2L CFB CHAC1 CHST15 CIAO3 CLIC5 CLINT1 CMPK1 COBL COL1A2
COL3A1 COL6A1 COL6A3 CRELD2 CX3CR1 CXCL14 CYB5R2 CYBA CYCS CYFIP1 DCUN1D4 DDX10 DEFB1 DEPDC1 DKK1 DNAJA3 DNAJB6 DNAJB9 DONSON DSC2 EFNB2 EFR3A EGR3 EHD3 ELF5
ELP1 ENTPD1 ERBB2 ETNK1 EXT1 FA2H FABP5 FAIM FEZ2 FKBP1A FSTL1 GABRP GATAD2A GGCT GGH GNAS GPR37 GPX7 GRB14 GRB7 GSAP GSTP1 HERPUD1 HLA-DQA1 HMGA2
HOMER3 HSD17B2 HSP90B1 IARS2 IER5 IFITM2 IFITM3 IGF2BP3 IGSF3 IL27RA IL6 IRAK3 IRS1 ITGA2 ITM2C ITPRID2 JADE3 JMJD6 KCNJ2 KCTD7 KLHL2 KLK10 KLK6 KRT1 KRT14
KRT17 KRT19 KRT23 KRT7 LAMA3 LGALS2 LOXL2 LTF MACF1 MAGEA6 MAP4K4 MAPKAPK2 MBOAT7 MCM3AP MET MFAP3L MGAM MGLL MICAL2 MID1IP1 MMP7 MMP9 MNDA MOK MRC2
MSLN MTCL1 MTRR MUC5B MYH10 MYRF NAV3 NCF2 NEFH NES NNMT NPTX2 NPY1R NRN1 NSF NT5E OLFM1 OSBPL10 OXA1L OXTR P3H2 PADI2 PCLO PDGFC PDZD2
PDZK1 PDZK1IP1 PEG3 PHLDA1 PIN1 PIP PLAT PLAUR PLBD1 PLEKHA5 PLK2 PLS3 POLE2 POMZP3 PON2 PRR15L PTPN3 PUDP PYGL RCAN1 RTN2 S100A12 S100A7 S100A9 S100B
SCGB1D2 SCGB2A1 SCGB2A2 SDF2L1 SEC14L1 SELL SERPINA1 SERPINA6 SERPINB1 SH3BP4 SLC16A1 SLC16A4 SLC16A6 SLC17A6 SLC2A10 SLC6A14 SLC6A8 SMC3 SMOX SMYD2 SOX9 SPATS2L SPEN SPOCK2 SRGN
ST6GALNAC5 STC2 STEAP1 STK10 SYNGR2 TACSTD2 TAF15 TCN1 TEAD4 TFF1 TFPI2 TGFBR2 TIMM17A TMEM176A TMEM176B TNC TPM4 TSPAN7 TUBB2A UGCG VCAN VPS8 WNT5A ZFPM2

Down-regulated or lower (245):
PIR, RUBCNL, SLC38A1, CBX6, IFI44L, CGRRF1, ABHD4, PMM2, COG5, SST, SOD3, CLEC2B, RPP38, CDKN3, REXO2, PRELP, BRD3OS, HMGN5, COL15A1, PRKAR2B, METRN, FTH1, RRAGA, EPHX1, PHACTR2,
MAF, MRPS12, FERMT2, PRDX4, EIF5A, NR1H2, MAOA, IGFBP2, MXD4, CPT1A, CHST12, CYP1B1, LRP4, DAZAP2, MYCN, SLC26A2, FBLN1, CXCL13, UBR7, SLC39A8, PRR7, TUFT1, GPX2, VEZF1, OSR2,
SPOCK1, ACLY, POLR2F, GSN, TXNIP, LRPAP1, RNF144A, TPSAB1, PCP4, CFD, SPTBN1, GATA6, RNF167, NQO1, CEBPZ, ABCA1, BAG5, PTPRC, SYBU, POLG2, ENPP1, TGFBR3, SMPDL3A, RASA1, NUPR1,
CCNB1, ICAM2, CYP1A1, CUL2, CASP2, NR1D2, MID1, IGHMBP2, PAPOLA, LPAR6, LOXL1, ERMP1, RAB4A, INPP5A, AKR1C2, SATB1, GATA2, RHOBTB3, MICB, GPNMB, FAM117A, EPHB6, CD69, HSPA14, SORBS2,
PBXIP1, PDGFRL, UCHL1, PLPP3, JAG2, BASP1, LMO3, CADM1, SGMS1, ANGPTL2, YBX3, FZD6, PLA2G2A, CHRNA3, GNA15, ECH1, TRAF3IP2, APLP2, MAP7, RNF115, MFAP5, ENTPD3, GPX3, NOTCH1, SDC2,
ALDH3A2, STX4, NUSAP1, CTBP2, LBH, RPRM, STAT4, REG1A, SREBF1, SLC27A3, ITM2A, CD9, VLDLR, GLRX5, TPSB2, IGF1R, PKIA, SERINC5, PRKCA, GIMAP5, CYP2E1, PARP8, LYN, EIF5, CSNK1E,
MEIS1, SERPINB2, GLUL, DLC1, REG3A, CEP57, MBP, CDIPT, UCP2, ZFYVE21, CD320, STK26, CTNNAL1, TM7SF2, LAPTM4B, SLC12A2, THBS1, RNF128, COG7, DHRS2, SCARB1, TENT5A, CDKN1C, QKI, POLR3C,
NDRG1, GDE1, CCN5, VEGFA, LGR5, RHEB, HEBP1, CREB1, MAP3K5, GSTM3, WT1, TG, MSMB, MLC1, PIGT, TPD52L1, BAG2, PGAM1, MYLIP, RNASET2, EAPP, ATF3, ACTG2, TOMM22, TBL1XR1,
MYH11, HDC, GRK5, MATN2, PTGIS, SCN3A, TSPYL5, ID1, MN1, HP, RPS6KA5, TMEM126B, PDCD10, CRLF1, MPC2, ACTC1, TIPARP, NPC2, CLGN, MYB, MLLT3, IFIT1, TMEM164, HMGB3, TIMM22,
PLPP1, PBX3, TFDP2, CCDC85B, AMDHD2, IL3RA, RNASE1, CCL4, SPRED2, TOX, CCN3, IER3IP1, POLR1C, AKR1C3, TNXB, CRIP2, CIB1, DENND1B, FBN2, LMNA
